Star-Nosed Mole Clues Touch GSE47480 1
Mus musculus, Enrichr library RNAseq Automatic GEO Signatures Mouse

Study: GSE47480
Set type: genes differentially expressed between conditions of a GEO RNA-seq study

Up-regulated or higher (250):
2510009E07Rik, Ablim3, Acbd3, Acly, Acp3, Adamts3, Add2, Adgrf5, AF529169, Aff3, Ago2, Ank2, Ank3, Ankrd29, Ankrd50, Aplp2, Aqp1, Arfgef2, Arhgap17, Arhgap28, Armh3, Arrb1, Arsb, Asap1, Astn1,
Atrnl1, BC048403, Bltp3b, Cadm1, Cadps2, Camsap2, Cblb, Cdhr1, Cdk14, Cdk15, Cds2, Cgnl1, Chrm2, Chrna7, Chst15, Clcn5, Cln6, Cntnap2, Coa5, Cobl, Cpne4, Ctxnd1, Cyfip2, D130043K22Rik, Daam1,
Dclk3, Deptor, Dgkh, Dgkk, Dhcr24, Dhcr7, Dip2c, Dnajc6, Dock5, Dpp6, Dpysl3, Duxbl1, Dym, Ebf1, Eepd1, Efna5, Elapor1, Elapor2, Elavl4, Elovl6, Elovl7, Eml1, Eno1b, Erc1, Erc2,
F2r, Fam131b, Fasn, Faxc, Fgf1, Fgf13, Frmpd1, Gab2, Gan, Gemin5, Gfra2, Gm10600, Gm12537, Gm12715, Gm2223, Gm7389, Gm8038, Gnal, Gnao1, Gnaq, Gpr155, Gpr161, Gyg1, H2bc24, Heatr5a,
Hhla1, Hmgcr, Hmgcs1, Hsd17b7, Htr1b, Ids, Ift140, Igsf3, Il6st, Itpripl1, Iyd, Kat7, Kcna6, Kcnb1, Kcnd1, Kcnd3, Kcnj12, Kirrel3, Klf7, Lclat1, Ldlr, Lgals3bp, Lipa, Lix1, Lpar3,
Lrch4, Lrrc8d, Lsamp, Magi3, Ebf3, Mat1a, Mcph1, Meak7, Med12l, Mfsd6, Mmp25, Mrgprd, Mrgpre, Msn, Mtmr9, Myadm, Myo5a, Myt1l, Ncoa4-ps, Ncoa7, Nedd4l, Nmur1, Nol4l, Nos1, Nrp1,
Nrxn1, Ntrk3, Nuak1, Lnpk, Nwd2, Oprd1, Osbpl3, P2ry1, Pakap, Pcdha3, Pcdha6, Pcdha7, Pcdhac2, Pcdhga3, Pcdhga9, Pde11a, Pde1c, Phactr1, Phf24, Piezo2, Pirt, Pitpnc1, Plagl1, Plcb3, Pld5,
Pnma2, Polr2a, Prex1, Prkaa2, Prkca, Prkx, Prokr1, Psmf1, Pstpip2, Ptger3, Ptprg, Ptprm, Ptprr, Ptprt, Rab3c, Raph1, Rcan3, Reep1, Rgmb, Rnf125, Robo2, Rps6ka2, Runx1, S1pr3, Scg3,
Scn10a, Scn11a, Selenoi, Sema6d, Senp5, Serinc5, Sertad2, Sgms2, Sh3bgrl2, Slc39a6, Slc7a7, Slc9a7, Sorl1, Spata31f3, Spry4, Sqle, Srgap1, Ssx2ip, Stt3b, Syt6, Syt9, Tanc1, Tbcd, Tcp11l1, Tdrp,
Themis, Tle4, Tmed8, Tmem117, Tmem184c, Tmem255a, Tmem63c, Tnfrsf11a, Tnks, Togaram1, Tox3, Trarg1, Trim25, Tshz2, Ttl, Ubash3b, Uggt1, Uhmk1, Usp31, Wdr1, Zdhhc9, Zfp804a, Zswim5, Zswim6, Zzef1

Down-regulated or lower (250):
Acp5, Acvr1c, Adrb3, Agap2, Ajap1, Aldh1a2, Mak, Hap1, Apln, Arhgap45, Arhgef33, Arpp21, Atp13a5, B3gat1, Baiap2, Barhl1, Begain, Bglap, Bglap2, Bmp1, Ca3, Cacna1g, Cacng3, Camk2n1, Camkv,
Cap2, Cbln1, Cbln3, Cbln4, Cckbr, Ccl27al, Cd300ld5, Cdr1, Chrd, Chrm1, Chst1, Cldn10, Cldn22, Clic6, Cnpy1, Coch, Col27a1, Col5a1, Cplx3, Cpne7, Cracdl, Cspg5, Cx3cl1, Cxcl14, Cyp46a1,
Cyth4, Dbp, Dbx2, Ddn, Dio2, Dlg3, Dlk2, Dlx1, Dmrta2, Doc2a, Doc2b, Dtx1, Dusp2, Ecel1, Egr4, Elmod1, En2, Enc1, Hlf, Epop, Epor, Erich2, Fam163b, Fat2, Fcrl1,
Fgfr3, Fhl2, Fmod, Foxg1, Foxs1, Fut9, Gabra4, Gabra6, Gabrd, Gad1, Gad2, Gm20605, Gm9923, Gng13, Gpr88, Gramd2b, Grin2a, Grin2b, Grin2c, Grm1, Grm2, Grm5, Gucy1b1, Hcar1, Ppox,
Hgfac, Hpcal4, Hrh3, Hrk, Hsd11b1, Htr2c, Icam5, Igflr1, Il11ra1, Il7r, Ipcef1, Irx2, Itih3, Itpka, Itpr1, Kcnab3, Kcnd2, Kcne2, Kcnh3, Kcnh4, Kcnj9, Kirrel2, Krt12, Lamp5, Lat,
Lhx2, Lmtk3, Lrtm2, Ltk, Matk, Mfge8, Mmp13, Mmp9, Mpp3, Mpzl2, Mrpl23, Mybpc1, Ncf2, Nell1, Neurod1, Neurod2, Ngef, Nkain4, Arc, Npff, Nppc, Npy, Nrgn, Nts, Ntsr2,
Olig1, Olig2, Otof, P3h3, Pak6, Pde1a, Pde1b, Penk, Pglyrp1, Phyhip, Pkd2l1, Plch2, Pmch, Pnoc, Pou3f3, Ppp1r1b, Prkcg, Psd, Psd2, Ptgds, Ptn, Ptpn5, Rab26, Ramp1, Rapgefl1,
Rasal1, Rbm24, Rin1, Cck, Rnf227, Rorb, RP24-267I21.3, Rprml, Rps7-ps3, Sall3, Samd3, Sat1, Satb2, Scrg1, Sema6b, Sez6l, Shank2, Shisa7, Shisa9, Sidt1, Slc12a5, Slc16a11, Slc1a2, Slc1a3, Slc22a6,
Slc22a8, Slc25a18, Slc30a10, Slc30a3, Slc32a1, Slc39a12, Slc44a5, Slc6a1, Slc6a11, Slc6a20a, Slc6a5, Slc7a10, Slc8a2, Smim45, Sox21, Spc25, Spo11, Sstr3, Stmn4, Stum, Sycp1, Sypl2, Syt13, Tbr1, Tespa1,
Timp4, Tmem121b, Tmem132a, Tmem191, Tmem44, Trank1, Trh, Trp53i11, Ttr, Tunar, Ubxn11, Usf2-ps1, Vip, Vipr1, Vwa5b1, Vxn, Wnt4, Wnt7b, Wscd2, Wwc1, Zfp831, Zfp987, Zic2, Zic3, Zic5
